Gene set: Activity-Guided Map Electrophile-Cysteine Interactions GSE137756 3
Species: Homo sapiens
Database: Enrichr library RNAseq Automatic GEO Signatures Human
Study: GSE137756
Set type: genes differentially expressed between conditions of a GEO RNA-seq study

Up-regulated or higher (250):
AARS1, ABCB7, ABCC2, ABHD8, ABRAXAS1, ACVR1B, AEN, AGBL5, AHCY, AKT3, ALKBH7, ANKS1A, ANO10, ANXA2R, AP000769.1, ARMC2, ASB16, ATF4, ATF5, ATP2A2, B4GALT2, BANP, BBC3, BRI3, BRPF3,
C19orf48P, C1orf216, C2CD3, CALR, CBX5, CCDC74B, CCDC85B, CCDC93, CCNG1, CCNI, CCNL2, CD48, CFAP70, CHLSN, CHMP1B, CIZ1, CLCN7, CLPTM1L, CPT1A, CRELD2, CROCCP4, CSNK2A2, CTBP1, CTD-2006C1.13, CTD-3088G3.8,
CUTA, CYP2D7, CYP4F25P, D2HGDH, DDIT3, DDX31, DNAJB11, DNAJB2, DNAJC13, DNAJC3, DNASE1L1, DYM, EEF2, EFCAB8, EIF4G3, EMC3-AS1, EVI2A, EXOC8, FAM157A, FANCC, FAR2P1, FAU, FBLN7, FBXW4, FGF22,
FKBP8, FN1, FOXP4, FUT4, GABPB2, GAK, GCLC, GIMAP1, GIMAP1-GIMAP5, GLIS2, GMPR2, GOLGA8IP, GOLGA8N, GPRC5B, GRINA, GTF2IRD1, H2AC6, H2BC21, H2BC5, H3C6, H4C15, HDAC5, HERC5, HEXIM1, HSP90B1,
HSPA5, HTATIP2, HYOU1, IDS, IDUA, IER5L, IFNA20P, IMP3, IMPDH2, INCENP, IRF2BP1, ITPKB, JUND, KCNC4, KIF1B, KIZ, KLHL21, KRT10, KSR1, LAMP1, LIAS, LL22NC03-80A10.6, LOC440461, LTAP1, LYSET,
MANF, MARCHF5, MARCKSL1, MARS2, MED13L, MLEC, MNT, MSL2, MTMR4, MTRNR2L6, MYO3B, NAP1L1, NBEAL1, NCOR2, NEMP1, NOA1, NXF1, OTUD3, OXA1L, PACS2, PARP2, PARP6, PCBP2, PDIA3, PDIA4,
PDIA6, PGLYRP2, PIGH, PIWIL4, PNRC1, POLE4, POLR2A, POMK, PPDPF, PPIB, PRDM10, PRORSD1P, PYGM, R3HDM2, RAB11FIP3, RACK1, RANBP6, RAPGEF4, RBM15, RENBP, RHEB, RNF145, RNF216, RP11-274B21.3, RP11-347C12.1,
RP11-438J1.1, RP11-849F2.7, RPGRIP1L, RPL11, RPL12, RPL13, RPL14, RPL24, RPL26, RPL30, RPL32P29, RPL36, RPS10-NUDT3, RPS15, RPS17, RPS2, RRP12, RRS1, RSL1D1, RTRAF, SCAND1, SDF2L1, SEC11C, SELENOM, SHISAL2A,
SLC20A2, SLC22A20P, SLC25A20, SLC25A5, SLC2A11, SLC2A13, SLC35E2A, SLC38A2, SLC3A2, SLC5A3, SMCR8, STRBP, STX16-NPEPL1, SUN1, SYF2, TANC2, TBCC, TCP11L1, TCTN1, THAP6, TICAM2, TIMM29, TLE2, TMEM185B, TMEM243,
TMEM50B, TMPPE, TOMM20, TRAIP, TRMT61A, TSC2, TSSC4, TUSC2, TYW2, UBXN1, URB2, UTP3, VDAC2, VEGFB, VIM, WDR5B, XKR6, XPOT, YARS1, ZBTB5, ZFAND1, ZNF524, ZNF581, ZNF707, ZNF865

Down-regulated or lower (250):
AC068533.7, ACTB, ADAM19, ADAM8, AFAP1L2, AFF3, AGAP2, AGRN, ALDOC, ANKFY1, ANKRD34A, AP5S1, AQP3, ARHGEF6, ARID1A, ATP5F1A, BCL9L, BLMH, BNIP1, BRSK2, BTG2, BTN2A2, BTN3A1, BTN3A3, BUB3,
C10orf143, C16orf96, CACNA2D4, CAMK2G, CAPZB, CARD16, CCDC78, CCNG2, CCR7, CD5, CD74, CFP, CHD4, CHRNB1, CLMB, COG4, COL11A2, COL6A3, CORO1B, COX4I1, CSK, CTD-2369P2.12, CYBA, CYP21A1P, CYRIB,
DCAF11, DCTN2, DDA1, DDIT4, DDX5, DHRS3, DNAH1, DNAJB1, DNAJC15, DPH5, ECE1, EDF1, EIF2D, EIF3K, EIF3M, ELF4, EML4, ENSA, ERF, ERMAP, ERP29, FCMR, FKBP5, FLOT1, FLOT2,
FOSL2, GABBR1, GALNT6, GALT, GATAD1, GIMAP5, GIMAP6, GIT2, GLCE, GLYCTK, GNG2, GOLGA7B, GPR132, GPSM3, GPX7, GSTZ1, GTF2IP1, H2AZ2, HAPLN3, HIGD2A, HLA-E, HLA-F, HMGCS1, HMOX2, HNRNPA1,
HNRNPA2B1, HNRNPDL, HSF4, ICAM3, IDH1, IKZF1, IL10RA, IL11RA, IL16, IL27RA, IL2RG, INO80B, IRAK2, ITIH3, ITPRIPL1, JAK3, KCNQ1, KCTD3, KDF1, LAIR1, LDHA, LDHB, LEF1, LOXL2, LRRC46,
MACROH2A1, MALL, MAP2K6, MC1R, MCL1, MDS2, MEF2D, METRNL, MICAL2, MINDY1, MOB3A, MRPL48, MRPL54, MT-ATP8, MT-ND2, MTA2, MTATP6P1, MTND1P23, MVD, MVP, NFIB, NFKB2, NFKBIZ, NIPSNAP1, NOP16,
NREP, NSMCE4A, NUBP1, OGFOD3, OST4, PDCD1LG2, PDE4B, PDGFA, PFKFB3, PFN1, PGBD1, PGK1, PHF19, PHTF1, PJVK, PLAAT3, PLAAT4, PLAAT5, PLEKHG2, PLXNA2, PODXL, PPARD, PPM1N, PPP1R16B, PRCP,
PRDX2, PSEN2, PSMA2, PTRHD1, RAB37, RAB43, RAPH1, RASSF2, RBMX, RELB, RELT, RNF207, ROGDI, RP11-113I24.1, RP11-767N6.2, RP5-1021I20.4, RTEL1, RTP4, RUNX3, SARS2, SFSWAP, SIPA1, SIT1, SLA2, SLC14A1,
SLC35D2, SMAP2, SMARCA1, SNRPA, SNRPE, SNRPF, SPAG7, SRSF3, SRSF8, SSR2, TASL, TBC1D10A, TBCE, TCAF1P1, TGIF2, THBS1, THG1L, THOC6, TMC8, TMEM256-PLSCR3, TNFRSF1B, TNFSF12, TOMM22, TPM4, TRAF1,
TRAF5, TRBV1, TRBV20-1, TRIM41, TRIR, TRPM5, TSPAN18, UBB, UEVLD, USP15, UXT, VAMP8, VASH1, WAS, WBP1, WDR11, YIPF3, YWHAQ, ZACN, ZBTB22, ZBTB4, ZBTB46, ZCCHC8, ZNF559-ZNF177, ZNF792
